CPC002 HCC515 24H-imodium-10.0
Homo sapiens, Enrichr library LINCS L1000 Chem Pert

Set type: genes differentially expressed after treatment with a drug or compound
Resource: https://clue.io/

Up-regulated or higher (48):
- ABL1 (ABL proto-oncogene 1, non-receptor tyrosine kinase)
- AK2 (adenylate kinase 2)
- ALDH9A1 (aldehyde dehydrogenase 9 family member A1)
- ALDOA (aldolase, fructose-bisphosphate A)
- ALG12 (ALG12 alpha-1,6-mannosyltransferase)
- ARFRP1 (ARF related protein 1)
- ARHGAP28 (Rho GTPase activating protein 28)
- ATN1 (atrophin 1)
- ATP2A3 (ATPase sarcoplasmic/endoplasmic reticulum Ca2+ transporting 3)
- BABAM2 (BRISC and BRCA1 A complex member 2)
- C6orf47 (chromosome 6 open reading frame 47)
- CA12 (carbonic anhydrase 12)
- CACYBP (calcyclin binding protein)
- CASP6 (caspase 6)
- CCL8 (C-C motif chemokine ligand 8)
- CD6 (CD6 molecule)
- CDH3 (cadherin 3)
- CFAP45 (cilia and flagella associated protein 45)
- CHRDL1 (chordin like 1)
- CLASP2 (cytoplasmic linker associated protein 2)
- CLEC1B (C-type lectin domain family 1 member B)
- CLEC2B (C-type lectin domain family 2 member B)
- CLN5 (CLN5 lysosomal BMP synthase)
- CLPX (caseinolytic mitochondrial matrix peptidase chaperone subunit X)
- COL1A1 (collagen type I alpha 1 chain)
- DSG2 (desmoglein 2)
- DTL (denticleless E3 ubiquitin protein ligase adapter)
- ELP4 (elongator acetyltransferase complex subunit 4)
- EP400 (E1A binding protein p400)
- FBXO11 (F-box protein 11)
- FN1 (fibronectin 1)
- FRS2 (fibroblast growth factor receptor substrate 2)
- GABRR2 (gamma-aminobutyric acid type A receptor subunit rho2)
- GATA2 (GATA binding protein 2)
- GNB5 (G protein subunit beta 5)
- IL13RA1 (interleukin 13 receptor subunit alpha 1)
- KLHL27 (kelch like family member 27)
- LSM14A (LSM14A mRNA processing body assembly factor)
- NAXD (NAD(P)HX dehydratase)
- NOTCH1 (notch receptor 1)
- NPEPL1 (aminopeptidase like 1)
- OLFML2B (olfactomedin like 2B)
- PTK2B (protein tyrosine kinase 2 beta)
- SOX11 (SRY-box transcription factor 11)
- STK10 (serine/threonine kinase 10)
- TEFM (transcription elongation factor, mitochondrial)
- TMED10 (transmembrane p24 trafficking protein 10)
- ZNF274 (zinc finger protein 274)

Down-regulated or lower (45):
- CACNA1I (calcium voltage-gated channel subunit alpha1 I)
- COPS7B (COP9 signalosome subunit 7B)
- EVL (Enah/Vasp-like)
- IGFBP1 (insulin like growth factor binding protein 1)
- CENPS (centromere protein S)
- CFAP68 (cilia and flagella associated protein 68)
- NRG1 (neuregulin 1)
- PDIA6 (protein disulfide isomerase family A member 6)
- PRDX6 (peroxiredoxin 6)
- COX7C (cytochrome c oxidase subunit 7C)
- ITGB3BP (integrin subunit beta 3 binding protein)
- ATP6V0A1 (ATPase H+ transporting V0 subunit a1)
- ACKR4 (atypical chemokine receptor 4)
- FAT1 (FAT atypical cadherin 1)
- LINC00574 (long independently transcribed non-coding RNA 574)
- CPA2 (carboxypeptidase A2)
- RBCK1 (RANBP2-type and C3HC4-type zinc finger containing 1)
- LHX1 (LIM homeobox 1)
- RPA2 (replication protein A2)
- ABCA5 (ATP binding cassette subfamily A member 5)
- KATNA1 (katanin catalytic subunit A1)
- USP7 (ubiquitin specific peptidase 7)
- ZNF862 (zinc finger protein 862)
- BCAR3 (BCAR3 adaptor protein, NSP family member)
- NCAPD2 (non-SMC condensin I complex subunit D2)
- IGFBP2 (insulin like growth factor binding protein 2)
- ITIH4 (inter-alpha-trypsin inhibitor heavy chain 4)
- ACSBG1 (acyl-CoA synthetase bubblegum family member 1)
- DPF2 (double PHD fingers 2)
- AREG (amphiregulin)
- COLGALT2 (collagen beta(1-O)galactosyltransferase 2)
- NOX4 (NADPH oxidase 4)
- NOLC1 (nucleolar and coiled-body phosphoprotein 1)
- HLA-DRA (major histocompatibility complex, class II, DR alpha)
- ITGA8 (integrin subunit alpha 8)
- NFIL3 (nuclear factor, interleukin 3 regulated)
- ICOS (inducible T cell costimulator)
- CNOT4 (CCR4-NOT transcription complex subunit 4)
- DPYSL4 (dihydropyrimidinase like 4)
- ATP8B4 (ATPase phospholipid transporting 8B4 (putative))
- CALU (calumenin)
- ADAMTS8 (ADAM metallopeptidase with thrombospondin type 1 motif 8)
- ALOX5 (arachidonate 5-lipoxygenase)
- ABHD6 (abhydrolase domain containing 6, acylglycerol lipase)
- BEX4 (brain expressed X-linked 4)
